Organism: Homo sapiens
Source: Enrichr library LINCS L1000 Chem Pert
Set type: genes differentially expressed after treatment with a drug or compound
Resource: https://clue.io/

Up-regulated or higher (50):
MT1F, GAB2, RANBP2, TPP1, SNAP25, CDH11, TIMP3, SYT1, LIMCH1, THBS1, AQP1, SLC39A4, RAPGEF2, DUOX2, COLEC12, CAMK2N1, SEL1L3, ID1, DYNLT3, MAFF, NEBL, MXRA5, SPARCL1, C3, LEPR,
ACTA2, ATP9A, BEX4, LAPTM4B, BHLHE41, SEPTIN2, ITGB5, DNAJC6, NEDD9, CEACAM6, ID4, TM4SF1, FAM107A, TAGLN, ANOS1, UBQLN2, TXNIP, TSPAN13, PRSS23, S100P, JAG1, CPM, SELENOP, CCN2, CXCL14

Down-regulated or lower (17):
- ABCC4 (ATP binding cassette subfamily C member 4 (PEL blood group))
- COTL1 (coactosin like F-actin binding protein 1)
- BNIP3 (BCL2 interacting protein 3)
- KRT15 (keratin 15)
- TFF3 (trefoil factor 3)
- G0S2 (G0/G1 switch 2)
- MSMO1 (methylsterol monooxygenase 1)
- SDHB (succinate dehydrogenase complex iron sulfur subunit B)
- ANPEP (alanyl aminopeptidase, membrane)
- FABP5 (fatty acid binding protein 5)
- STK17A (serine/threonine kinase 17a)
- PLOD2 (procollagen-lysine,2-oxoglutarate 5-dioxygenase 2)
- ECI2 (enoyl-CoA delta isomerase 2)
- CGRRF1 (cell growth regulator with ring finger domain 1)
- PLAGL1 (PLAG1 like zinc finger 1)
- CA12 (carbonic anhydrase 12)
- ADD3 (adducin 3)

Gene set: LJP007 PC3 24H-GSK-1059615-0.04
